CRCGN009_HEPG2_24H:P18
Homo sapiens, Harmonizome dataset Carcinogenome Chemical Perturbation Carcinogenicity Signatures

spironolactone 0.65 um perturbation at 24 h in HEPG2 (Carcinogenome)

Set type: small molecule perturbation
Association: gene-small molecule perturbation associations by differential expression of gene following small molecule perturbation
Measurement: gene expression by L1000 assay

Increased expression (34):
EPHB2 CIAO3 CHMP6 ABCC5 DIPK1A MCOLN1 PEX11A MAP7 GPER1 JADE2 PCMTD2 DEFA6 KLHL9 TIMM22 LCN2 CA5A GTF2H1 MAP3K4 FANCF CCL24 SOCS2 WASHC3 PTCD3 RNF34 TPD52L2
HSPA1A TTC31 CD180 NUCB2 KRCC1 MATN4 IKZF1 GPATCH8 HAGH

Decreased expression (25):
PCNA, SLC35F2, TNFRSF21, CDC20, GOLT1B, HSD17B11, MAP4K4, TLR4, YME1L1, COG2, HYOU1, FBXL12, CASP7, HMGCS1, HMG20B, PLA2G15, CRELD2, EGF, TWF2, IFT46, ZNF226, NUP155, TGFBR1, GSR, PLEKHS1
